Organism: Homo sapiens
Source: Enrichr library LINCS L1000 Chem Pert Consensus Sigs
Set type: genes differentially expressed after treatment with a drug or compound
Resource: https://maayanlab.cloud/sigcom-lincs/#/Download

Up-regulated or higher (247):
ABHD3, ABLIM1, ACADVL, ACOT7, ACTA2, ADAMTS1, AEBP1, AEN, AKAP12, AKR1B1, AKR1B10, AKR1C1, AKR1C3, AKR7A2, ALDH1A1, ALDH1A3, ALDH2, ANXA10, AQP1, AREG, ASF1B, ASNS, ASPN, ATF3, ATP2A3,
ATP6V1D, BHLHE41, BIRC3, BLNK, BMP2, BRCA1, BTG2, BTG3, C1R, C1S, CA2, CCL2, CCN1, CCN2, CCND3, CCNE1, CCNE2, CCP110, CDC25A, CDC45, CDC6, CDK1, CDK2, CDKN1A, CEBPG,
CENPU, CH25H, CHAC1, CILP, CLTB, CLU, COL14A1, COL15A1, COL3A1, COL5A2, COX7A1, CRISPLD2, CSRP2, CTSK, CXCL14, CXCL2, CXCL8, CYB5R1, DCN, DDB2, DDIT3, DNAJC9, DONSON, DTL, DUOX2,
DUSP14, DUSP5, ECM1, EMP1, EPHA2, FABP4, FANCG, FANCI, FAS, FBLN1, FDXR, FEN1, FGFR3, FHL1, FHL2, FILIP1L, FOSB, FOSL2, FSTL1, FXYD3, G0S2, GADD45A, GCH1, GDF15, GEM,
GINS1, GINS2, GJA1, GOT1, GPX1, GREM1, GSTM3, GSTP1, HBEGF, HERC5, HLA-B, HLA-C, HLA-DQA1, HLA-F, HSPA4L, HSPB8, IDH3A, IFI27, IFI6, IFT25, IGF1, IL13RA2, IL6, INPP1, IRF9,
ITM2A, JCHAIN, KLF4, KRT13, KRT16, KRT17, KRT6A, KRT7, LAMB3, LARP6, LIF, LIG1, LY6D, MCM2, MCM4, MCM5, MCM6, MDK, MELK, MFAP4, MFAP5, MGP, MICB, MLLT11, MORC4,
MOXD1, MT1M, MTHFD2, MX1, MXRA5, MXRA7, MYBL2, MYBPC1, MYH10, NAT1, NBL1, PALLD, PARP2, PCK2, PCLAF, PCNA, PDGFRL, PDLIM4, PER1, PHGDH, PHLDA3, PIDD1, PLAGL1, PLAT, PLTP,
PMAIP1, POLD3, PPIF, PPP1R3C, PRDX2, PSAT1, PSMB9, PSMC3IP, PTGIS, PTGS2, PXMP2, QDPR, RAD51, RAD51AP1, RCAN1, REEP1, REG1A, RELB, RFC2, RFC4, RFC5, RGS2, RGS4, RPS27L, RRAGD,
RRM1, RRM2, RSAD2, S100A2, SCCPDH, SDC4, SEL1L3, SERPINB5, SERPINE1, SESN1, SFN, SIK1, SLC20A1, SLC25A4, SLC7A1, SPINK1, SRPX, STOM, SYNM, TAP1, TCIM, TCN1, THBS2, TIGAR, TIMELESS,
TJP2, TMEM106C, TNFAIP3, TNFRSF10B, TNFSF10, TP63, TRIB3, TRIM22, TTC39A, TUBB2A, TUBB6, TUFT1, TYMS, UBE2A, UBR7, UCP2, UPP1, VLDLR, WEE1, ZEB1, ZMAT3, ZWINT

Down-regulated or lower (234):
ACSM3, ACTR3B, AGAP1, AHSG, ALCAM, ANKRD10, APOA2, ARID1A, ARL6IP1, ASCL1, ASPM, ATP5F1C, AURKA, AUTS2, BIRC5, BPI, BPTF, BRD8, BUB1, BUB1B, CALR, CCNB1, CCNB2, CCNF, CD14,
CDC20, CDC25C, CDCA3, CDK19, CDKN1B, CDKN3, CENPA, CENPE, CENPF, CETN3, CGA, CHD7, CHI3L1, CITED2, CKS2, CLDN8, CLEC11A, CLEC5A, CNOT6, COMMD10, CP, CST1, DARS2, DEPDC1, DET1,
DLGAP5, DMXL2, E2F5, EBAG9, EIF3E, EIF3H, ELANE, EML4, EN1, ENC1, ENO1, EPCAM, FABP1, FASN, FCGR2A, FGG, FOLR1, FOXO4, FUBP1, FZD2, FZD5, GABRP, GDI2, GLUL, GPRC5B,
GPSM2, GRB14, GSE1, HBD, HMG20B, HMGB2, HMGB3, HMGCR, HMGCS1, HMMR, HNMT, HNRNPA2B1, HSD17B11, HSP90AB1, HSPA8, ID2, IGFBP1, INSIG1, IRS2, IRX5, KCNN2, KCNS3, KIF14, KIF18A, KIF20A,
KIF4A, KLRC3, KPNA2, KRAS, KYNU, LAPTM4B, LBR, LDAH, LEFTY1, LEPR, MAGEA12, MAGEA3, MAGEA6, MARCKS, MCTP1, MMP9, MNDA, MRPS28, MS4A3, MYC, MYCN, NBEA, NCAPD2, NDC80, NDFIP1,
NEK2, NETO2, NF1, NLK, NOX1, NPIPB3, NPM1, NSA2, NTHL1, OPN3, PAN2, PCF11, PCMTD2, PCSK1, PDGFC, PEG3, PFDN4, PIGF, PIMREG, PLCB1, PLK1, PLPPR1, PODXL, POLG2, PPA1,
PPBP, PPIP5K2, PPP2R3C, PPP2R5C, PRG2, PRKCA, PRTN3, PSMD10, PSRC1, PTMS, PTPRO, PTTG1, RAD21, RAP2A, RARRES1, RBM12B, RBMX, RESF1, RGS10, RHOBTB3, RMND1, RNASE2, RNF44, ROPN1B, RPL14,
RPL36AL, RRS1, RSL1D1, SATB2, SCD, SELENOP, SEMA4C, SEPHS1, SFPQ, SH3BGRL, SINHCAF, SLC26A2, SLC35E2B, SMAD6, SORL1, SOX11, SQLE, SSBP3, ST3GAL6, ST6GAL1, STAR, STK26, SUPT3H, TARBP1, TARP,
TBCC, TBL1X, TDRD3, TENT5A, TFPI, TGFB1, THOC7, TLN1, TMEM158, TMSB15A, TNC, TNNT1, TOX3, TPM4, TPX2, TRIB2, TSPAN12, TTK, UBE2S, UFL1, USP7, VAMP8, WT1, XYLT1, YWHAE,
YWHAZ, ZBED8, ZC3H4, ZCCHC14, ZMYM3, ZNF124, ZNF277, ZNF573, ZNF580

Set: Floxuridine
